Set: Tunicamycin AJ mice - primary Mouse Embryonic Fibroblasts GSE63756
Species: Mus musculus
Database: Enrichr library RNA-Seq Disease Gene and Drug Signatures from GEO
Study: GSE63756
Set type: genes differentially expressed between conditions of a GEO RNA-seq study
Resource: http://www.ncbi.nlm.nih.gov/geo/

Up-regulated or higher (494):
2610005L07Rik, 6820431F20Rik, Aars1, Abce1, Abl1, Actr2, Actr3, Adam9, Aff1, Aff4, Aldh18a1, Aldh1l2, Amotl2, Ankrd1, Ankrd11, Anp32b, Anxa1, Anxa2, Anxa3, Anxa5, App, Arcn1, Arf2, Arf4, Arhgap29,
Arhgef2, Arl6ip5, Arpc2, Asns, Atf3, Atf4, Atp13a3, Atp2a2, Atp5f1b, Atxn2l, Axl, Azin1, Bcat1, Bclaf1, Bdnf, Bhlhe40, Brd2, Brwd1, Btf3, Btg2, Bzw1, Cald1, Calm1, Calr, Calu,
Canx, Capn2, Cars1, Cav1, Cblb, Ccl2, Ccl20, Ccn1, Ccn2, Ccn4, Ccng1, Ccnl1, Cct2, Cct3, Cct4, Cct8, Cd44, Cdc42, Cdc42ep3, Cdh11, Cdv3, Cflar, Cggbp1, Chac1, Chd2,
Cited2, Clic4, Cnbp, Col5a3, Copa, Copb1, Cpox, Creb3l2, Creld2, Csde1, Csf1, Csnk1a1, Csrnp1, Ctsl, Cttnbp2nl, Cxcl1, Cxcl5, Cyb5r1, Ddit3, Ddr2, Ddx21, Ddx3x, Ddx5, Ddx50, Denr,
Derl1, Dlc1, Dnajb11, Dnajb9, Dnajc3, Dstn, Dusp5, Edem1, Eea1, Eef1a1, Eef1b2, Egr1, Egr2, Eif1, Eif1a, Eif2s2, Eif3a, Eif3c, Eif3d, Eif3e, Eif4a1, Eif4a2, Eif4b, Eif4ebp1, Eif4g2,
Eif5, Enah, Epha2, Eprs1, Ereg, Ero1a, Errfi1, Esd, Esyt2, Etf1, Ets1, Ets2, Ext1, F3, Fads3, Fam13b, Far1, Fermt2, Fgf7, Fhl1, Fhl2, Filip1l, Flnc, Flrt2, Fndc3b,
Fosl1, Fosl2, Frmd6, Gadd45a, Gadd45b, Gadd45g, Gars1, Rgs16, Gdi2, Ggnbp2, Ghitm, Gja1, Glce, Gm10123, Gm10163, Gm10275, Gm10288, Gm12191, Gm12918, Gm15459, Gm15500, Gm15501, Gm15772, Gm20716, Gm21092,
Gm29216, Gm4366, Gm5641, Gm6311, Gm8355, Gm9843, Gnai3, Gnl3, Got1, Grem1, Grem2, Gtpbp2, Gtpbp4, H13, H3f3b, Hbegf, Hdlbp, Hectd1, Herpud1, Hk2, Hmox1, Hnrnpa1, Hnrnpa3, Hnrnpc, Hnrnpdl,
Hnrnpf, Hnrnpk, Hsp90aa1, Hsp90b1, Hspa9, Hspd1, Hyou1, Iars1, Ibtk, Ier2, Ier3, Ifrd1, Il1rl1, Il6st, Ipo5, Ipo7, Itga5, Itgb1, Ivns1abp, Jag1, Jun, Junb, Kank1, Kctd11, Kdm6b,
Kif5b, Klf6, Kpnb1, Lars2, Dld, Lif, Lims1, Lonp1, Lox, Lpp, Lrrfip1, Manf, Mapk6, Mat2a, Matr3, Mbnl2, Mcfd2, Mdm2, Morf4l1, mt-Atp6, mt-Co2, Mt2, Mthfd2, Mthfr, Mtpn,
Mybbp1a, Myl12a, Nabp1, Nap1l1, Nars1, Nfe2l1, Nfil3, Nfkb1, Nfkb2, Nfkbia, Nfxl1, Nktr, Nme2, Noct, Myc, Nop56, Nop58, Nopchap1, Npm1, Nuak1, Nucleolin, Nupr1, Nus1, Oat, Odc1,
Id3, Osbp, Ostc, P4hb, Pabpc1, Pacsin2, Pafah1b1, Pck2, Pdgfc, Pdia3, Pdia4, Pdia6, Pdlim5, Pdlim7, Pgk1, Phgdh, Phlda1, Phldb2, Picalm, Piga, Pja2, Plcxd2, Plk2, Plk3, Pmepa1,
Ppib, Ppp1cb, Ppp1r15a, Ppp4r2, Prag1, Prdx1, Prss23, Psat1, Psmd8, Ptgs2, Ptma, Ptp4a1, Ptp4a2, Lars1, Ptx3, Pvr, Rab1a, Rabggtb, Rac1, Rack1, Ranbp2, Rap1b, Rars1, Rassf1, Rbm15b,
Rbm3, Rbm39, Rbpj, Rcan1, Relb, Rheb, Rhoa, Rhob, Rlim, Rnd1, Rnd3, Rnf11, Rnf19b, Rnf4, Rock2, Rpl10-ps3, Rpl10a, Rpl10a-ps1, Rpl13a, Rpl15-ps3, Rpl17, Rpl18, Rpl22l1, Rpl23, Rpl23a,
Rpl28-ps1, Rpl3, Rpl3-ps1, Rpl32, Rpl35rt, Rpl4, Rpl6, Rpl7, Rpl8, Rpl9, Rplp0, Rpn1, Rpn2, Rps12, Rps12-ps3, Rps15a, Rps18-ps6, Rps20, Rps23-ps1, Rps24, Rps27a, Rps27a-ps3, Rps3, Rps3a2, Rps4x,
Rps6-ps4, Rps7-ps3, Rps9, Rpsa-ps10, Rrbp1, Rsl1d1, Rsrc2, Rtn4, Sar1a, Saraf, Sars1, Sash1, Sat1, Sdcbp, Sdf2l1, Sec61a1, Sec63, Sel1l, Selenok, Selenos, Serbp1, Serinc1, Serinc3, Serp1, Serpine1,
Serpinf1, Serpinh1, Sesn2, Sf3b1, Sgk1, Spp1, Sh3bgrl, Shmt2, Siah2, Skil, Slc1a4, Slc20a1, Slc25a25, Slc25a3, Slc35b1, Slc38a2, Slc39a7, Slc3a2, Slc7a1, Slc7a5, Snai2, Snx5, Spcs3, Sphk1, Spry4,
Sqstm1, Srsf2, Srsf3, Srsf5, Srsf6, Ssb, Ssr1, Ssr3, Stk40, Stt3a, Stt3b, Surf4, Syvn1, Taf15, Taf1d, Tagln, Tars1, Tbrg1, Tcea1, Tcp1, Tes, Tgif1, Timp1, Tm9sf3, Tmcc3,
Tmed2, Tmed5, Tmsb4x, Tnfaip2, Tnfaip3, Tnfrsf12a, Tpm4, Tpp2, Tpt1, Tpt1-ps3, Tpx2, Trib3, Trim35, Tsc22d2, Tsr1, Txndc11, Txnip, Txnrd1, Uap1, Uba6, Ube2d3, Uso1, Usp36, Usp47, Usp9x,
Vars1, Vcam1, Vcp, Vegfa, Vgll3, Wars1, Wdr43, Wsb1, Xbp1, Xpot, Yars1, Ywhae, Ywhag, Ywhaz, Zc3h11a, Zc3h7a, Zfas1, Zfp57, Zyx

Down-regulated or lower (497):
Wdr6, Inf2, Cnot12, Tcf3, Crtap, 2510039O18Rik, Atp6-ps, Cdc42bpb, Map3k10, Crip2, Pip5k1c, Ccnd3, Loxl3, Dync1h1, Sqle, Gm4735, Mmp14, Thg1l, Lrrk1, Adgrl1, Col5a2, Mknk2, Ccnd1, Arpc1b, Acta2,
Efhd2, Raly, Rps29, Tpi1, Nid1, Wdr1, Megf8, Cspg4, Dlg5, Prdx5, Tuba1a, Emp1, Plxnb2, Gapdh, Gm42674, Bicd2, Glg1, Marcksl1, Ago2, Col6a3, Pbxip1, Sdc3, Nectin1, Pdgfa, Fau,
Itgb5, Mgat5, Tsc22d4, Hdac7, Ap2s1, Numbl, Igfbp4, Akt1, Rps6ka4, Mlf2, S100a4, Tpm1, Cd81, Epb41l1, Nbl1, Id1, Ctsd, Smo, Cemip2, Plec, Mlec, Slc6a6, Rpl36, Ctnnd1, Romo1, Homer3,
Ywhah, Rps16, Cdc37, Extl3, Tubb6, Calm3, Bgn, Mtch1, Rnf187, Unc45a, H2aj, Fhod1, Kctd10, Snd1, Cryab, Hspb1, Ptprf, Slc25a4, Cdc42bpg, Gm13370, Triobp, Igfbp7, Mcam, Nisch, 2900026A02Rik,
Fscn1, Cyb5r3, Rab1b, Tns1, Nacc1, Ehbp1l1, Ankrd13a, Tgfb3, Pxdn, Adam19, Kank2, Tmem184b, Atp11a, Zdhhc8, Thy1, Adcy6, Eif4g1, Phlda3, Ppp1r14b, Niban2, mt-Cytb, Lrrc32, Col4a1, Rpl10, Acly,
Hspg2, Tubb4b, Vasn, Jund, B4galt5, Cgnl1, Dab2ip, Psmd2, Psmd3, Galntl6, Sema3f, Ank, Map6, Prrc2b, Ckap4, Col6a2, Cep250, Eno1b, Chpf, Ptms, Bax, Ncln, Maged1, Mmd, Atp5mc2,
Timp2, Lmnb1, Palld, Zcchc24, Arhgdia, Fkbp10, Upf1, Rps28, Ltbp3, Rps8, Myh11, Scarf2, Ergic1, Ncor2, Ptgfrn, Hmgcs1, Tns3, Myl6, Frmd8, Eef2, Sema7a, Arhgap23, Rpl31, Zbtb7a, mt-Nd4l,
Iqsec1, Col2a1, Aacs, Dmpk, Oaz1, Gnas, Mtcl2, Tm4sf1, Pgd, Arid1a, Rpl35, Cul7, Ogdh, mt-Co1, Ahnak2, Gm13394, Lrp10, Flii, Lmna, Qsox1, Map1a, Itgb3, Zfp36l2, Tmsb10, Rpl28,
5031439G07Rik, Gpr153, Wdr81, Ece1, Hk1, Furin, Ftl1, Atp6v0c, Btg3, Lgr6, Prrx2, Rangap1, Cxcl14, Cavin1, Sparc, Coro1c, Ctdsp2, Cfl1, Ubb, mt-Nd1, Loxl1, Icmt, Prr12, Nphs1, Nfic,
Tubb2a, Klhdc8a, Plxna1, Rpl41, Slc38a10, Col4a2, Ptk7, Tuba1c, Myadm, Ehd2, Sptan1, Usp5, Fzd7, Col3a1, Fkbp8, Col16a1, Basp1, Dag1, Szrd1, Hnrnpa0, Trrap, Col5a1, Col12a1, Pom121, Cic,
Tle5, Pkd1, Birc6, Rpl11, Adgra2, Ppp1r9b, Shc1, Emilin1, Marveld1, Pgp, Dbn1, Rps7, Myh10, Col1a2, Tinagl1, Scd1, Lmod1, Mprip, Tcaf1, Nes, Gpc1, Rpl37rt, Rpl37a, Cd248, Vat1,
Atp1a1, Atp8b2, Chd3, mt-Nd5, Pdgfrb, Taok2, Cdc42se1, Myo1e, Myo1c, Gm45234, Gas6, Dhcr24, Nacc2, Slc6a8, Myh9, Ski, Tnrc18, Lgals1, Thbs1, Ier5l, Chst2, Gcn1, Cd151, Abhd17a, mt-Nd4, P3h4,
Agap3, Tuba4a, Arhgef40, Gm10240, Plaur, Myl9, Tuba1b, Chst11, Cltb, Ubc, Akr1b1, Plcb3, Rps15, Vcl, Sh3bp1, Akap13, Jup, Ilrun, Igf2r, Rps27rt, Crlf1, Gnai2, Mgat1, Rasa4, Ncs1,
Parvb, Rnf145, Retreg3, Sdc1, Zbtb47, Gna11, Plekhg2, Chd4, Mbd3, Rpl15, Bak1, Ckb, Masp1, Eva1b, Ldha, Fbln5, Ankrd52, Sidt2, Atp5f1d, Vim, Zcchc14, Kmt2d, Slc35a4, Aebp1, Pcbp4,
Tubb5, Lasp1, GM20390, Actn4, Tspan9, Bmp1, Adam15, Rpsa, Hcfc1, Myo18a, Uba52, Dok1, Tnc, Tgm2, Plod3, Neu1, Erf, Itpr3, Lama5, Rapgef1, Speg, mt-Nd2, Lrfn4, Slc35e4, Anxa6,
Ldb1, Clip2, Inhba, Msn, Kif1c, Col6a1, Cnn2, Scara3, Rps21, Col27a1, Agrn, Mxd4, Mex3d, Gm28661, Chst12, Tkt, Dusp1, St3gal2, Prpf8, Ehmt2, Tmem170, Fbn1, Samd4b, Loxl2, Myo9b,
Cbx6, Gtf3c1, Cnn1, Pcolce, Ldlrap1, Pygb, Cenpb, Tnpo2, Pcdhgc3, Srf, Bace1, Inppl1, Pgam1-ps2, Piezo1, Lrp1, Lrp5, Rplp2, Rnf44, Flna, Aldoa, Angptl2, Bcl9l, Pkm, Timp3, Fn1,
Arhgef17, Rnf10, Rpl27, Flnb, Klhl21, Rps2, Midn, Ctbp1, Fasn, Setd7, Nr2f6, Ttyh3, Gm42715, Col7a1, Gsn, Rcn3, Ptprs, Hras, Gas2l1, Mrc2, Cep170b, Clta, Ubap2l, S100a6, Oaf,
Fmnl3, Fbln2, Actb, Map7d1, Hmga1, Bag6, Galnt2, Notch1, Ctxnd1, Ddb1, Ldlr, Iffo2, Cst3, Kif1a, Pip4k2b, Gpi1, Ltbp2, Capzb, Scd2, Dctn1, Klf13, Colgalt1, Tpm2, Hspa1b, Srebf2,
Ubap2, Hnrnpab, Wnk1, Actr1b, Txn1, Jph2, Clic1, Rpl13, Unc5b, Chpf2, Dynll2, Csnk1g2, Cd9, Mapkbp1, Sh3pxd2b, Lamc1, Ndst1, Sh3pxd2a, Insig1, Ehd1
